Gene list: Rescue Sumo Double Trim24 GSE77140 1
Species: Homo sapiens
Database: Enrichr library RNAseq Automatic GEO Signatures Human
Study: GSE77140
Set type: genes differentially expressed between conditions of a GEO RNA-seq study

Up-regulated or higher (250):
AC000078.5 AC006116.20 AC136616.1 AC144838.2 ACKR1 ACSL4 ACTBP1 AKR1E2 ALPK2 ANXA1 ANXA8L1 API5P1 APOOP2 AVIL B3GNT9 BAIAP2L2 BCL11B BLACE BNIP5 BRI3P1 BTF3L4P4 C11orf87 C19orf44 C2CD4A C4BPA
CA10 CACNA1I CBARP CBLN2 CCDC87 CCR6 CCR7 CD247 CDC27P1 CDCA4P1 CDHR1 CEACAMP10 CEL CENPP CH17-262H11.1 CH17-333M13.1 CH507-236L23.5 CICP20 CLYBL CNGA3 CNRIP1 CNTN2 CTAG1A CTC-260E6.12 CTD-2011G17.1
CTD-3018O17.6 CYP4F34P CYP7B1 DAO DGKK DIPK2B DLX5 DOCK11P1 DUOXA1 ELOA3P ERFE ETV2 EVX1 EXOC3L1 FAM13A FAM187B FAM90A28P FAP FCGR2B FEZF2 FUNDC2P2 GABRG1 GHRHR GIMAP8 GNAT1
GOLGA2P9 GOLGA8A GOLGA8K GPR15 GPR153 GS1-388B5.4 HAPLN3 HCG4B HEY1 HIGD1AP15 HLA-DQB2 HMGB1P27 HOXB3 HSPA9P1 HYAL1 ICAM5 IFNA6 IGKV1OR2-108 IGLV5-45 IL13 IL1RN IL9RP3 IMP3P1 IPO7P1 ISLR2
ITIH3 ITLN2 KBTBD8 KCNJ9 KCNK16 KERA KIF17 KLHDC8A KLRF2 KRT16P5 KRT18P49 KRT8P4 KRTAP9-4 LCE2A LECT2 LRRC3B LRRIQ3 LYPLA1P1 LYZL6 MAPK11 MARCHF4 MATN1 MMP11 MOXD2P MTCO1P46
MTCO3P7 MTND1P14 MTND2P6 MYOM2 NKAIN1P1 NKAIN2 NKX2-2 NLGN1 NOD2 NOS2 NPM1P22 NRBF2P4 NUCLEOLINP2 NXPE4 ODAD2 ODF4 OR10G2 OR1L4 OR2T1 OR4C16 OR4F4 OR4G2P OR56A4 OR5BL1P OR6B3
OR6C2 OR8J2 PALM2AKAP2 PAPLN PCDHGB3 PDHA2 PFN1P4 PGAM1P12 PGLYRP3 PHACTR3 PHB1P17 PKD1P5 PLEKHG7 PMCHL2 PROKR2 PSTK PYHIN5P RABEPKP1 RBBP8NL REM1 RIOK3P1 RP11-1148O4.1 RP11-1223D19.1 RP11-1223D19.6 RP11-1348G14.6
RP11-1K3.1 RP11-294C11.5 RP11-320L11.2 RP11-32B5.2 RP11-340I6.5 RP11-44M6.3 RP11-452D2.1 RP11-481A20.10 RP11-540B6.2 RP11-617J18.1 RP11-635O16.1 RP11-674I16.1 RP11-68L18.2 RP11-735A19.3 RP11-810K23.6 RP11-844P9.2 RP11-8L18.2 RP11-974F13.5 RP4-580O19.2 RP4-725K1.1 RP5-854E16.2 RPL21P71 RPL29P3 RPL29P30 RPL35AP19
RPL5P17 RPL5P2 RPL6P27 RPS17P2 RPS3AP9 S100A1 SAGE2P SALL4P2 SAMD11 SEMA6D SFT2D3 SFTPA2 SFTPC SHC3 SLC38A3 SLC5A12 SLC6A2 SLC7A10 SLC9A9 SOHLH2 SOX1 SPATC1L ST6GAL2 STMN4 TBX20
TEX28 THBS4 TLR9 TPPP2 TRAV12-2 TRAV39 TRBV12-3 TRIM49 TRIM51 TRPV6 TSHZ3 TSPAN11 TTC29 TUBBP6 UBE2D3P3 UBQLN4P1 USP17L16P VIL1 VN1R85P WNT2 WT1 ZCCHC18 ZNF663P ZNHIT2 ZPBP

Down-regulated or lower (250):
TMPRSS12, DUXAP9, RAD23A, RPS20P33, PLAAT3, KIAA1191, FOXM1, TBC1D22A, CAPNS1, ATE1OSP, NHLRC2, TRIM51EP, OR4A43P, RELA, MRPL53, ZFP30, AC083899.3, RP11-51F16.9, RP11-569H17.1, PLCG2, TPCN1, RP11-337C18.4, SUPT7L, AFG3L2, TP53TG3C,
AC006026.1, DDX47, PHLDA3, GTF2F1, HLA-E, RP11-15E18.3, CXCR6, UBR7, NBDY, INTS10, PPP1R3F, RBMX2, IFITM2, CYP4F62P, AC114812.10, ALG1L12P, ANKZF1, NCKIPSD, KCTD20, AP000593.5, RP11-277P12.6, ARHGEF5, LRP5, PRPSAP1, RP11-472B18.1,
KRT8P46, C1orf50, PLK1, MEGF9, DVL2, NRM, RP11-285M22.2, CUEDC2, RP11-368M16.10, C1orf122, COG7, H4C11, ATL3, PRKACA, DCTPP1, IGDCC3, BNIP1, NUP62, NUDT16L1, GGA2, BCAR1P2, RPL18A, H2BC12, EEF1GP1, MRPS24,
AC073464.11, ACO1, RPS19BP1, SNX12, RPL8, BCKDHA, MED4, TENT5B, HNRNPA1P3, ELOA3BP, MSH4, RPSAP15, DNAJC14, BICRA, RAB8A, VPS26B, NAGA, RPS6KA4, KLRF1, ISG20L2, MPDU1, RABGEF1, RP11-457D20.2, H4C14, MT2A,
AC013268.3, NEDD8, RWDD4P1, GPI, RP11-574K11.31, PIK3R2, DNPH1, AHCY, TLE5, TOMM5, HLA-DMA, RPL13AP5, SMAP2, NCSTN, NBPF26, RAB15, SLC25A2, PAQR7, DDB2, TOP6BL, MSMO1, METTL18, RP11-383G6.4, HASPIN, CS,
C6orf136, DNASE2, MTMR12, REXO4, TMEM87A, VAMP8, C19orf33, LYSMD3, H2AC18, DUX4L51, AHCYL2, IFITM1, TFB1M, HELQ, FZD4, RP13-140E4.1, TMA16, STUB1, MTHFD1, GRTP1, TRIM32, CTB-50L17.10, STXBP2, DOLK, MSRB1,
TDP1, TSPYL4, RIMBP3C, GBA2, SLC25A11, PGAP2, OR4K14, RNF187, RP11-119H12.4, CLMN, TRIP10, DAPK3, MLX, APBA3, CAMK1, MAPK9, PDK3, FANCE, NACC1, ULK1, PATL1, SBNO2, UTP23, AAMDC, SPPL2B,
HAPLN2, PCDHGA4, CHP1, TGFA, RELCH, MANBAL, SMN1, EDEM2, ASMTL, VPREB1, TBC1D2, SCCPDH, FXR2, ASS1P7, KGD4, LRRC42, CATSPER1, KRT8P5, FAM193A, SLC22A4, ATP6V0C, RUNX1, CH17-128G5.1, PACC1, HID1,
CAMK2N2, CDC42SE1, RP11-466H18.1, AMMECR1LP1, TAF11, KIF2C, NRF1, RP3-354N19.1, COX17, IGKV1OR1-1, QRSL1P3, AQP7P1, C14orf119, RPTOR, EEF1A1P33, ZW10, ST20, DCLK2, ZNF787, SLC31A2, AKR1A1, BASP1, SULT2B1, GUCD1, IPPK,
SYNGR4, AK7, PEX1, DTNB, NIPA2P4, MND1, CCN1, LINC01347, PCMT1, TUBA5P, RPL23AP86, AUP1, RNPEP, NCKAP5L, TSR2, SUMO3, ZNF695, FBL, TMED4, RP11-165D20.1, UBAC2, IGHV1OR16-3, RANBP3, COPS6, SENP3
